Organism: Homo sapiens
Source: Enrichr library LINCS L1000 Chem Pert
Set type: genes differentially expressed after treatment with a drug or compound
Resource: https://clue.io/

Up-regulated or higher (61):
- ALDH1A1 (aldehyde dehydrogenase 1 family member A1)
- MACF1 (microtubule actin crosslinking factor 1)
- PLAC8 (placenta associated 8)
- DLK1 (delta like non-canonical Notch ligand 1)
- TUBA1A (tubulin alpha 1a)
- FBLN5 (fibulin 5)
- LCN2 (lipocalin 2)
- CAPG (capping actin protein, gelsolin like)
- GLRX (glutaredoxin)
- TACC2 (transforming acidic coiled-coil containing protein 2)
- OXTR (oxytocin receptor)
- RPS4Y1 (ribosomal protein S4 Y-linked 1)
- SGK1 (serum/glucocorticoid regulated kinase 1)
- DUSP10 (dual specificity phosphatase 10)
- PDZK1IP1 (PDZK1 interacting protein 1)
- TUBB2A (tubulin beta 2A class IIa)
- QPRT (quinolinate phosphoribosyltransferase)
- HSD17B11 (hydroxysteroid 17-beta dehydrogenase 11)
- PPP1R3C (protein phosphatase 1 regulatory subunit 3C)
- WIPI1 (WD repeat domain, phosphoinositide interacting 1)
- ACKR3 (atypical chemokine receptor 3)
- GSTT1 (glutathione S-transferase theta 1)
- CYP4B1 (cytochrome P450 family 4 subfamily B member 1)
- CHI3L1 (chitinase 3 like 1)
- MVP (major vault protein)
- IGFBP2 (insulin like growth factor binding protein 2)
- VIM (vimentin)
- PLA1A (phospholipase A1 member A)
- JUND (JunD proto-oncogene, AP-1 transcription factor subunit)
- SRC (SRC proto-oncogene, non-receptor tyrosine kinase)
- MFAP5 (microfibril associated protein 5)
- DKK3 (dickkopf Wnt signaling pathway inhibitor 3)
- KRT7 (keratin 7)
- MEIS1 (Meis homeobox 1)
- LGALS3 (galectin 3)
- SCGB1A1 (secretoglobin family 1A member 1)
- ATP9A (ATPase phospholipid transporting 9A)
- RASGRP1 (RAS guanyl releasing protein 1)
- GPR137B (G protein-coupled receptor 137B)
- MOXD1 (monooxygenase DBH like 1)
- BHLHE40 (basic helix-loop-helix family member e40)
- ALDH2 (aldehyde dehydrogenase 2 family member)
- MMP12 (matrix metallopeptidase 12)
- GSTO1 (glutathione S-transferase omega 1)
- SLC2A10 (solute carrier family 2 member 10)
- IDH1 (isocitrate dehydrogenase (NADP(+)) 1)
- YPEL5 (yippee like 5)
- EXPH5 (exophilin 5)
- EGFL6 (EGF like domain multiple 6)
- MUC5AC (mucin 5AC, oligomeric mucus/gel-forming)
- RNASE4 (ribonuclease A family member 4)
- H2AC25 (H2A clustered histone 25)
- GNB5 (G protein subunit beta 5)
- FABP7 (fatty acid binding protein 7)
- DEFB1 (defensin beta 1)
- MID1 (midline 1)
- LZTS3 (leucine zipper tumor suppressor family member 3)
- MT1F (metallothionein 1F)
- LTBP1 (latent transforming growth factor beta binding protein 1)
- FOLR1 (folate receptor alpha)
- PEG3 (paternally expressed 3)

Down-regulated or lower (43):
- EZH2 (enhancer of zeste 2 polycomb repressive complex 2 subunit)
- NAMPT (nicotinamide phosphoribosyltransferase)
- DDX10 (DEAD-box helicase 10)
- ALDH1A3 (aldehyde dehydrogenase 1 family member A3)
- RCC1 (regulator of chromosome condensation 1)
- RPA3 (replication protein A3)
- HPRT1 (hypoxanthine phosphoribosyltransferase 1)
- SERPINI1 (serpin family I member 1)
- UBE2E3 (ubiquitin conjugating enzyme E2 E3)
- PRMT1 (protein arginine methyltransferase 1)
- CCDC86 (coiled-coil domain containing 86)
- GRWD1 (glutamate rich WD repeat containing 1)
- TPSB2 (tryptase beta 2)
- POU4F1 (POU class 4 homeobox 1)
- PDHX (pyruvate dehydrogenase complex component X)
- ENPP2 (ectonucleotide pyrophosphatase/phosphodiesterase 2)
- PAICS (phosphoribosylaminoimidazole carboxylase and phosphoribosylaminoimidazolesuccinocarboxamide synthase)
- TPSAB1 (tryptase alpha/beta 1)
- RGS2 (regulator of G protein signaling 2)
- HLA-DPA1 (major histocompatibility complex, class II, DP alpha 1)
- IGL (immunoglobulin lambda locus)
- LPAR1 (lysophosphatidic acid receptor 1)
- CNTNAP2 (contactin associated protein 2)
- RAD23B (RAD23 nucleotide excision repair protein B)
- CDKN2A (cyclin dependent kinase inhibitor 2A)
- SYT1 (synaptotagmin 1)
- CHST15 (carbohydrate sulfotransferase 15)
- NPY1R (neuropeptide Y receptor Y1)
- FST (follistatin)
- S100A9 (S100 calcium binding protein A9)
- CAV1 (caveolin 1)
- JCHAIN (joining chain of multimeric IgA and IgM)
- NEFH (neurofilament heavy chain)
- EIF5 (eukaryotic translation initiation factor 5)
- CDK4 (cyclin dependent kinase 4)
- CLGN (calmegin)
- ODC1 (ornithine decarboxylase 1)
- ADIRF (adipogenesis regulatory factor)
- LTF (lactotransferrin)
- UCHL3 (ubiquitin C-terminal hydrolase L3)
- NELL2 (neural EGFL like 2)
- PRKAR2B (protein kinase cAMP-dependent type II regulatory subunit beta)
- S100A8 (S100 calcium binding protein A8)

Set: LJP007 HT29 24H-HG-9-91-01-10
